Organism: Homo sapiens
Source: Enrichr library LINCS L1000 Chem Pert
Set type: genes differentially expressed after treatment with a drug or compound
Resource: https://clue.io/

Up-regulated or higher (151):
CLN5 HSP90B1 CACNA1B ZNF586 ADD3 CALM3 IGFBP1 ERVMER34-1 PRAF2 H2BC4 RFC2 ITGB5 MELK CRELD2 C3AR1 DLGAP4 CCR9 COPZ2 APMAP MBNL1 ZSCAN12 RASA1 C11orf71 APEH ZNHIT2
SIRT3 ARHGAP33 IER3IP1 CCL25 APOE ATP5MJ CACNA1G CEP104 UBE3B PTPN22 RHOV CCND2 CD40 DUSP5 DTL C2orf42 ESR1 NUSAP1 CA14 ALDH18A1 CEP76 FAM234B POU5F1P4 BCL7A GPR107
UBE2C CETN1 ZNHIT6 IQGAP1 EED C3 CRIM1 AURKA KCNK1 HNF4G CTRB2 NRP2 BAIAP2 TNIP1 NREP DICER1 GALNS CORO1A DBH REG1CP GHR ZNF79 DSG2 SHC1 LAP3
MPIG6B PRCP KLHL21 HEMK1 B4GALT6 ACO2 P4HA2 EN1 ALOX12 ARHGAP28 PTK2B INVS CYLD NFIB ZNF783 ASIC2 ICOS ARL6IP1 MAU2 VIPAS39 RAD50 UBQLN2 C1QA EDEM3 ANKRD36BP2
ARHGAP35 SYK BBX FGF5 B9D2 DNAAF2 NABP1 C1orf116 EIF3A EI24 KXD1 EDA HAX1 ZNHIT3 CDC14B GREM2 C5 ANP32A LMCD1 GZMA FOXC2 PHGDH ALDOB AASS ZC3H7B
ODR4 CLTB BCL7C TAF4 JPT2 FBL OTOF AGFG2 RER1 CD44 ELF5 AGBL5 DYSF ASRGL1 PCDH1 WDTC1 FAM131B ADH5 AP2S1 CACNA1D HBB CCDC59 DR1 CHMP6 TAF1A
CA12

Down-regulated or lower (62):
ADAM28, ADRB3, AHNAK, AP3S2, ARAP2, B4GALT7, BTBD7, CALM1, CBLB, CCDC33, CCDC40, CD320, CHAT, CHD3, COPB2, CSF2RA, CUL4B, DAXX, DBI, DBR1, DCAF6, DCP1A, DDR2, DICER1, EHBP1,
ENPP4, EYA2, FFAR2, FGFR4, FLT1, FOXD2, GATA2, GATA3, GNL3L, GPER1, IDH3A, IFT74, IPO9, JMJD6, KCNJ12, KRT5, LEPR, LMAN2L, LMBR1L, MARCKS, MFSD1, MTCL1, NALF2, NAV2, NPY4R,
NRSN2, NRTN, NUP188, P2RY14, P2RY2, PSMD13, PTPN6, RBCK1, RERGL, RLBP1, SPAG7, TCF7

Gene set: CPC006 NCIH1836 6H-BRD-K92317137-10.0
